Organism: Homo sapiens
Source: Harmonizome dataset Carcinogenome Chemical Perturbation Carcinogenicity Signatures
Set type: small molecule perturbation
Association: gene-small molecule perturbation associations by differential expression of gene following small molecule perturbation
Measurement: gene expression by L1000 assay

Increased expression (37):
PPARG SERPINE1 SLC1A4 PHKA1 E2F2 IL1B FGFR4 HMGA2 EGR1 GLRX CDCA4 TBX2 DHRS2 RPL39L GARS1 COL4A1 CETN3 STX1A CADM1 NUCB2 TRIB3 DUSP4 CDK7 FHL2 PCK2
MYLK B4GAT1 RPGR FAM169A FOS SPRY4 DDX3Y MTHFD2 MLLT11 ASNS SLC2A10 PCDHB11

Decreased expression (32):
BASP1, ADRB2, PRR15L, HERC6, GRWD1, ATF5, DNAJB1, CEBPA, TIMM9, TES, ABHD4, R3HCC1, GOLT1B, MAFB, TRAPPC2L, ARPC4-TTLL3, CCDC6, KIF14, KRABD4, CIAPIN1, NOP14, ANKRD10, PHKG2, INTS5, NSDHL,
CORO1A, CDC73, FAM13B, ADI1, TMEM50A, RNASE7, NUDT2

Gene set: CRCGN017_MCF10A.TP53.M_24H:B16
flutamide 100.0 um perturbation at 24 h in MCF10A.TP53.M (Carcinogenome)
